CPC019 MCF7 24H-BRD-K32568627-10.0
Homo sapiens, Enrichr library LINCS L1000 Chem Pert

Set type: genes differentially expressed after treatment with a drug or compound
Resource: https://clue.io/

Up-regulated or higher (24):
- ABI2 (abl interactor 2)
- ADH5 (alcohol dehydrogenase 5 (class III), chi polypeptide)
- ADRA1A (adrenoceptor alpha 1A)
- AGK (acylglycerol kinase)
- AGRN (agrin)
- AKR7A2 (aldo-keto reductase family 7 member A2)
- ALPK3 (alpha kinase 3)
- APOE (apolipoprotein E)
- ATP2B1 (ATPase plasma membrane Ca2+ transporting 1)
- BTF3P11 (basic transcription factor 3 pseudogene 11)
- DUSP22 (dual specificity phosphatase 22)
- DYRK1B (dual specificity tyrosine phosphorylation regulated kinase 1B)
- ELOVL6 (ELOVL fatty acid elongase 6)
- FAM120A (family with sequence similarity 120 member A)
- GYS1 (glycogen synthase 1)
- H4C4 (H4 clustered histone 4)
- KLHL26 (kelch like family member 26)
- NR1H2 (nuclear receptor subfamily 1 group H member 2)
- NVL (nuclear VCP like)
- PKLR (pyruvate kinase L/R)
- RAC2 (Rac family small GTPase 2)
- SH3BP5 (SH3 domain binding protein 5)
- SUGCT (succinyl-CoA:glutarate-CoA transferase)
- TCERG1 (transcription elongation regulator 1)

Down-regulated or lower (22):
MYL9, BAD, BABAM2, GPX7, CNTLN, EIF4EBP1, IL13RA1, HEATR1, TFDP1, GBE1, OXCT1, ARHGDIB, FGF18, BCAR3, KIFBP, DSC3, APOA1, CRB1, GUCY1A2, DAXX, TIMM17B, RETREG2
